Gene list: AN-2728
Species: Homo sapiens
Database: Enrichr library LINCS L1000 Chem Pert Consensus Sigs
Set type: genes differentially expressed after treatment with a drug or compound
Resource: https://maayanlab.cloud/sigcom-lincs/#/Download

Up-regulated or higher (247):
FGFR4, RCBTB2, CRELD2, MZB1, CAVIN2, ARHGEF6, PSMD10, TNNT1, IFITM2, VEGFA, CSGALNACT1, SCUBE2, DYSF, CD79A, PREPL, ANXA1, NUP133, COL6A3, HHEX, ADGRL4, TGFBR2, AGR2, EDNRB, GPER1, ACOT13,
NTS, AGTR1, TRAM1, SLC2A3, RNF167, RAB21, FXYD2, DDIT4, ADH1B, HCLS1, GATA3, NID2, TPD52L1, PTP4A1, HSD17B8, F2RL1, OXA1L, ECHDC3, CHRDL1, COBL, TESC, FYB1, TBC1D15, NPDC1, CEBPD,
RAP2C, SLC39A6, LAMB1, CELSR2, DEPTOR, PLVAP, OGA, DHRS2, ABCF1, FABP4, PDK4, CANX, LRRC32, TBC1D8, NQO2, METRN, PEG10, B3GNT2, AKAP9, ARHGDIB, UQCRFS1, LAMA2, CYBA, IRS1, CA12,
CXCL1, DPT, INHBB, ADA2, LXN, DUSP1, LITAF, SPTSSA, ATP6V1B1, IDO1, IDI1, MYO5C, STC1, WAS, CD44, UBQLN2, CHGB, FCGBP, IFI44L, ACOX2, TM7SF2, MNAT1, DEFA5, PDGFRA, C1QBP,
TBC1D9, CXCL13, OGT, ST6GAL1, SPINT2, ARHGAP29, KCNJ8, GJA1, IGFBP5, WIPI1, GPSM3, BDH1, TSPAN13, DSTN, CALU, IVNS1ABP, P2RX5, SEMA3F, LPAR6, CREB3L2, SIK1, STXBP2, LCP2, C7, RFC2,
REEP5, PDE4B, SAXO6, GDE1, CEMIP, FHL1, CCN2, NMRK1, THBD, FOS, S100P, ADI1, GNAQ, EHD3, COL4A5, CHMP5, TARBP1, BID, MARCKS, SPRED2, BASP1, DNAJC12, LRP2, REG1A, SLC25A6,
FLT1, CXCR4, UBE2C, SMS, COL18A1, DYRK3, CAV2, CD36, HIBCH, PCSK1, BNIP3, RARRES1, SLC19A2, DCPH1, RRS1, PCNA, ORC1, YPEL5, POU2AF1, RPA2, DDX3X, DLD, SUCLG2, ASPH, TSPAN8,
GOLGA8A, GALNT14, CDK1, CTSW, ST6GALNAC2, CFB, LAP3, PLPP1, FZD4, LIMA1, TMEM230, PLA2G4A, PNN, NR2F1, RBM47, GNG11, BET1, SCNN1A, MERTK, CXADR, ADCY1, ARMCX2, CITED2, ROR1, IKZF1,
ASB13, LRIG1, COTL1, PGK1, LY96, CDCA4, CSRP1, MFAP4, TNFSF10, APOD, TCIM, CD93, CTSC, ETV5, PIK3CA, NME4, GLDC, SCGB2A2, PANK2, PDIA6, ALOX5AP, HK2, RECK, STC2, NPY1R,
CXCL12, XBP1, FBP1, MCFD2, PSAT1, APBB2, CALCRL, TFF1, ITM2A, AREG, COG7, CPB1, CPS1, GOLT1B, IPO7, SLC23A2, SNAP25, DKK1, PTPRK, TACSTD2, TFPI2, HACD3

Down-regulated or lower (246):
ACSL5, ADGRE5, ADGRG1, ADGRL3, AGPAT5, ALDH1A3, ALDH7A1, ANPEP, ANXA4, APLP2, APOBEC3G, AQP1, ARAP2, ARHGAP32, ASPN, ASRGL1, ATP2B4, ATP9A, AUTS2, BAALC, BAD, BIK, C1R, C1S, CA2,
CADM1, CALML5, CAPN2, CASP3, CCDC92, CCL20, CCL4, CCN3, CCNA1, CCT3, CD52, CD99, CEACAM6, CELF2, CH25H, CHI3L1, CHRNA3, CLOCK, CNOT4, CNTNAP2, COG2, COL10A1, COMP, CPM, CRYBG1,
CST3, CST6, CTNNB1, CTSK, CXCL14, CYB5R2, CYP2J2, DBN1, DCK, DDB2, DDX39A, DEPP1, DIO2, DNAJA3, DPYSL3, DRAM1, DUSP11, DUSP6, DYNLRB1, ECM1, EDN1, EGLN3, EGR1, EGR3, EIF1AY,
ELANE, EMP1, EMP3, ENC1, EPHX1, ERAP1, FADS2, FADS3, FEZ1, FOSL1, FOXD1, GABRP, GADD45B, GAL, GLTP, GMFB, GMPR, GNPDA1, GOLIM4, GPR87, GRAMD2B, GSTT1, GYG1, GZMB, HBB,
HEATR1, HLA-B, HMGN3, HMOX1, HOPX, HOXB13, HS3ST1, HSPB1, IFIT5, IL13RA2, IL32, IL6R, IL7, ISL1, KAT2B, KBTBD11, KLF11, KLF2, KLF5, KLF6, KLF7, KLK10, KMO, KRT19, LAD1,
LMNA, LMO4, LPL, LSM12, LSR, LY6D, MAB21L2, MANSC1, MAPK1IP1L, MARCKSL1, MCOLN1, ME3, METTL18, MFAP2, MFHAS1, MMP7, MSLN, MSX1, MT1M, MT3, MTMR11, MXRA7, MYO6, NDRG1, NDRG4,
NFAT5, NKX3-1, NRIP3, NT5E, NUTF2, ODC1, OPTN, OSR2, P2RY14, PAFAH1B1, PCSK5, PDLIM1, PDPK1, PDZD2, PDZK1IP1, PHACTR1, PI3, PIK3C2B, PLAC8, PLEKHM1, PLXNA2, PPBP, PPP1R3C, PSMB10, PSMC3,
PTHLH, PTK7, PTP4A3, PWP1, RAB20, RAMP1, REEP1, RELB, RHOC, RNASE1, RPP38, RTN1, RUFY3, S100A10, S100A2, S100A8, SCEL, SCGB1A1, SCRG1, SDC3, SDC4, SDCBP, SERPINB5, SERPINE2, SFN,
SFRP4, SH3BGRL3, SLC16A1, SLC4A4, SLC5A6, SLC6A8, SLC75A1, SMG8, SOX9, SPHK1, SPOCK2, SPRR2B, SPTAN1, SSBP2, ST14, STAP2, STEAP3, STIP1, SV2C, SYT11, TAGLN2, TF, TIMM22, TIMP1, TM4SF1,
TMCC1, TMEM14A, TMEM255A, TMSB15A, TNS3, TP53, TP53BP2, TSC22D1, TUBB2A, TUBB4B, TWIST1, UBE3C, UCHL1, VTCN1, WFS1, WSB2, YBX3, ZBTB18, ZNF468, ZNF532, ZW10
